# CEP43

Organism: Homo sapiens
Source: Harmonizome dataset CM4AI KOLF21J CRISPRi Gene Perturbation Atlas
Set type: gene perturbation
Association: gene-gene perturbation associations by differential expression of gene A following perturbation of gene B
Measurement: gene expression by RNA-seq

centrosomal protein 43 (NCBI Entrez Gene Database, 11116)

Increased expression (271):
CD86, DUSP8, MYZAP, ATP8B4, NCCRP1, TNFRSF18, FAM47E, OSTN, HCRTR2, DTNA, LRRC73, CACNG2, LGALS9, APOB, CSTL1, CCN5, KIAA0825, TRPM5, TSPAN16, MAGEA4, CYP3A43, GLB1L, GOLGA6A, GFI1, MAGEA2,
DNASE1L2, PRELP, TRPV6, GPR22, GJA10, UPB1, ASB17, TBX15, LRG1, SIGLEC7, TNFSF15, GJB4, RAPSN, GNAT2, OIT3, CYP4B1, GRM6, ZC2HC1B, ETV7, NFE2, CD34, DBH, H2BC1, VCX, MOGAT3,
SLC28A2, CRYGN, C8orf74, NUDT18, CRYGA, MYO3B, CLCN1, ICAM2, SPMAP2L, KY, MCHR1, AVPR1A, STX11, PROZ, DOK7, MYL10, ZNF705D, C15orf62, PCDHGA9, PHF24, H3-5, DRC5, STRIT1, DAAM2-AS1, NR4A1AS,
TMEM238L, UBE2L5, CFAP119, FAM237B, CFAP65, RNF183, LGSN, ZAR1L, SRL, CFHR5, ENPP6, LURAP1L, ZNF491, LIPN, ADGRE1, KLRK1, ANKRD22, RAB44, FOXD1, CLDN2, CCR9, SPDYC, MIA, TLR7, TLR1,
CACNA1S, OR2AT4, C10orf67, BICD1, HCRTR1, SMYD1, GRK1, CLRN1, CXCR4, FAM163A, INHA, ADAM2, CPA2, IL36R, RSPH10B2, ADGRA1, ENDOU, ITGBL1, FNDC8, LRRC46, TMEM132E, AKR1B15, CH25H, OR56A4, TBXA2R,
ODF4, ODF1, LHX2, QRFP, TRIM7, ALDH3A1, TSPAN19, GPR149, KLHDC1, SERPINB3, ADGRD1, SDS, BAHCC1, RRH, CER1, TTC16, FSHR, FGR, CFP, PDCD1LG2, PCDHAC2, ZMYND12, PLGLB2, GH1, FADS6,
ELANE, NNMT, CFAP126, NUTM2D, BPIFC, CYP2C19, ATP6V0D2, UGGT2, NECTIN3, CPOX, CALD1, KLKB1, TMSB4X, VCL, ZNF148, ICA1, ITGA10, RBM4B, FBXL12, C18orf54, PFN1, ARFGEF3, MAP1B, ZNF345, MLLT11,
NAGLU, SCD5, SPDYE17, FSTL1, SYT5, ELK4, IFT27, FAM13A, HCN2, C1QTNF1, ELMOD1, ADGRD2, ACAN, LPIN3, B3GNT4, SCN3B, PPIF, EXT1, DNAJC9, IFIT1B, ETNPPL, PTGER4, MYO18B, EIF3F, TRIO,
TMUB1, EXOC6, CHCHD1, RTKN, TMEM41B, MLYCD, CDK6, GJA1, ANKRD46, ZNF367, DHRS3, HECW1, TSLIG3A, LMCD1, SEMA4F, TMEM62, KIF3A, ZNF766, CREB5, SNX14, STK25, SLC27A6, ZNF234, ARG2, NEIL2,
TMED10, VGLL3, GPHRA, CALCRL, EXO1, THAP2, KIF23, CLDN11, LUZP1, SHTN1, ATP13A1, PHGDH, SMS, SHC3, RBM10, NBN, TPRG1, TLCD1, AP5M1, SCUBE2, APP, TUBA1A, DOCK4, GNA12, SNX30,
CPNE3, PCYT1A, CFAP410, CPPED1, SKA1, MND1, ZNF71, CASKIN2, INSIG2, SAMD4A, FNTB, ZBTB24, TMEM203, ATP5MK, RNPEPL1, U2AF1L4, MRPS33, CEP104, ABCB6, TNFAIP6, NT5C3B

Decreased expression (127):
SEZ6L ICAM1 DIRAS1 RAB40B ASMT SHF OR2B6 APLN PDE7B SLC22A9 OVCH1 SP140 MUC1 MYT1L FOXL2 PLA2G4D ACSM1 LIPH FAM216B ZNF436 BBS5 APBB3 PRDM16 PCDH12 SNAP91
C12orf76 RLN1 GBX1 INSL3 RAB27B MINAR1 LRRC10B TCAP TP63 KLHDC8A FCRLB CIROZ SPEF1 HEPHL1 SFRP5 GJC2 DMRTA1 SNRPG SP8 PIWIL2 ZBBX WDR86 CEP43 G3BP2 FRZB
ZMAT1 PLXNB2 APOOL BMPR1A RELA COA7 STK3 NEXN TEX9 POLR3G NTMT2 HLA-DRB1 PRR12 GOLGB1 ZNF76 ZNF319 DNAJB7 ZNF700 KHDRBS3 MAP6D1 PWWP3B FAM110B GAS6 TTC5 KLHL26
CDC14B TRIM8 CDKN1B CDR2L DRAM1 UQCRFS1 ITLN2 H1-10 MAP1A DCXR PAIP1 BOLA3 TBC1D31 IDH3G ATP8B2 SERP2 RPUSD3 FBXO4 PCDHGB7 PIGV FAAP24 TEPSIN PF4 BAIAP2L2 KREMEN2
CYP2F1 FAM43A ZNF470 SPDYE18 EMX1 C1orf122 NISCH GPBP1 CENPT GOLGA7 ZNF3 AURKAIP1 BOD1 SH3BP2 ARMC6 TMED3 ZNF566 YTHDF2 NCKAP5L SEMA3D SPDYE16 EXOC8 ARL2 TMEM126B SCHIP1
GMCL1 PSMD2
